# Canagliflozin (hemihydrate)_RKO

Organism: Homo sapiens
Source: Harmonizome dataset Tahoe Therapeutics Tahoe 100M Perturbation Atlas
Set type: drug perturbation
Association: gene-drug perturbation associations by differential expression of gene following drug perturbation
Measurement: gene expression by RNA-seq

Canagliflozin (hemihydrate) perturbation in RKO cell line (Tahoe Therapeutics)

Increased expression (100):
HSP90AB1 KMT2E STC1 RBPJ NUP58 SET HSP90AA1 NFAT5 WDR43 BHLHE40 CHD1 PDIA3 WAC HMGB2 PRRC2C TOP1 MAST4 PSME4 SRRM2 PRKRIP1 SRRM1 CRY1 BRWD1 ELL2 KDM6A
KMT2C LAMB3 PNISR ZFP36L1 RNF145 UBA6 ATP13A3 FNDC3B HIVEP2 GOLGA4 PSMD14 RAB6A CSDE1 ZNF292 FHL2 SREK1 VMP1 RPS7 HNRNPU ARID2 NCKAP1 RLF KDM2A HNRNPDL PPP1R15A
SRSF11 ARID4B KDELR1 PUM1 BTAF1 DNAJC5 ERO1A ZNF207 ANP32B MAP4K5 DHX15 GPBP1 OSBPL8 MYC CSNK1A1 GLS2 RNMT SETD5 ZFC3H1 SPAG9 FMNL2 RPS12 YTHDC1 RTN4 RABGEF1
ZFAND3 PPP2R2A DAPK3 ACTN1 CALD1 MIER1 FOXO3 SBF2 PIAS2 NF1 RPS3 RBM26 ENTPD7 RBM17 UBR4 FIP1L1 ARIH1 RBM25 PPIG KIF5B TAF1D SEC24A XPO1 FRMD4A MAP2K1

Decreased expression (100):
GAPDH, ACTG1, RPL35A, SEMA3A, PABPC1, EXT1, RPL8, RPS6, RPLP1, FRMD6, TPT1, LOC112694756, RPS21, AHNAK, ASAP1, ZNF438, RPL34, SLC38A2, RPL23, VPS13B, ARHGAP22, RPS19, EIF1, IMMP2L, SERPINE1,
TMSB10, NABP1, RPL7A, RPL32, SAMD4A, POTEF, HSPA5, RPS15, RPS4X, RPLP2, RPL12, RPS11, EGR1, ASPH, IFI16, RPS29, HMGA2, ZSWIM6, TM4SF1, UBC, RPL19, ABL2, RPL38, RPL30, MT2A,
RRBP1, HNRNPA2B1, SP100, RAD51B, RPS23, NAV3, NAV2, RPS24, EIF4G3, RPL36, RPS5, TXNRD1, PGK1, HLA-C, CDK12, EEF1D, PARP14, DEK, RPL4, RPL9, DENND1A, STAT1, EXOC4, DLC1, RPLP0,
EMP1, ZBTB20, DDX5, CAPZA1, RPS20, ALCAM, PARD3, RPS8, RPS16, G0S2, CTNNA1, SETX, SUPT3H, S100A10, RPS13, PARP4, TIMP1, CD44, ANK2, CCNI, PTPRG, RPS10, TTR, CHCHD2, FHIT
